doxorubicin, EC50, 1 d 31703 human GSE6930 sample 3260
Homo sapiens, Enrichr library Drug Perturbations from GEO

Study: GSE6930
Set type: genes differentially expressed after treatment with a drug or compound
Resource: http://www.ncbi.nlm.nih.gov/geo/

Up-regulated or higher (300):
ABHD3, ACADM, ACTL6A, ACTR10, ACTR2, ADM, ADPGK, AKAP12, AKR1C3, ALG5, ANXA1, ANXA2, AP3S1, APOBEC3B, APP, ARGLU1, ARHGAP29, ARMCX2, ARMCX6, ATP1B3, ATP5F1E, ATP5MJ, ATP5PD, ATP5PF, ATP6V1A,
ATP6V1D, ATP6V1E1, B2M, BCAS2, BEX4, BLCAP, BOLA2, BZW2, C11orf58, C5orf15, CASP7, CCDC59, CCDC90B, CCN2, CCNH, CD164, CD63, CDC123, CDIPT, CHSY1, CIRBP, CKS1B, CLNS1A, COPB1, COPS3,
COX5B, COX6A1, COX6C, COX7A2, COXFA4, CRA, CREG1, CSDE1, CSRP2, CXADR, DDIT3, DDX47, DERA, DIABLO, DNTTIP2, DPM1, DROSHA, DSTN, DUSP11, EAPP, EBNA1BP2, ECI2, EIF2B2, EIF2S3, EIF3H,
EIF3M, EIF6, ELOC, EMC7, ERH, FABP5, FAM8A1, FANCI, FNTA, FRG1, FTH1P5, GABARAPL3, GADD45A, GAR1, GCH1, GHITM, GLRX, GLRX5, GNL2, GOLGA7, GOLGA8A, GRP, GSTM3, GTF2E1, GYG1,
H2BC12, H2BC5, HDLBP, HMGN1, HMGN2, HMGN3, HPF1, HSBP1, HSD17B12, HYPK, ID1, IER3, IFRD1, IFT25, IMPDH2, ITGAE, ITGB3BP, ITM2A, KARS1, KLHDC2, KRT18, LAP3, LAPTM4A, LBH, LEPROT,
LIN28A, LRRC47, LSM1, LSM3, LUC7L3, LY96, LYPLA1, MAPRE1, MEA1, MFSD1, MKNK2, MMP1, MRPL33, MRPL35, MRPL48, MRPS16, MRPS22, MYH10, NAA50, NCOA4, NDUFA6, NDUFB5, NDUFS3, NELFE, NFU1,
NIBAN1, NIPA2, NPM1, NQO1, NUCKS1, NUDT11, NUP107, OAT, ORC3, ORC6, PAAF1, PACSIN2, PANK2, PARK7, PDHB, PGD, PGRMC1, PHLDA2, PIGK, PIGP, PITPNB, PLOD2, PLS3, POLDIP2, POLR2G,
POMP, POP4, POP5, PPP1CC, PPP2R3C, PPP6C, PPT1, PRCP, PRDX1, PRKAR1A, PRKCB, PRNP, PSMA2, PSMA5, PSMB3, PSMC1, PSMC3, PSMC4, PSMC5, PSMD2, PSME2, PSMG1, QARS, RAB13, RAB5IF,
RBM15, RBM22, RBM4, RFC4, RGS2, RPL19, RPL21, RPL26, RPL27, RPL32, RPL36A, RPL39, RPL8, RPL9, RPP40, RPRD1A, RPS15, RPS25, RPS27, RPS27A, RPS27L, RPS29, RPS9, RPSA, SARAF,
SCNM1, SDHC, SEC22B, SEM1, SEPTIN2, SERINC1, SF3B5, SHTN1, SLC25A24, SMG1P2, SMS, SNAP23, SNAPC5, SNRPA1, SNRPB2, SNRPD3, SNRPE, SRP14, SRP19, STAMBP, STEAP1, SUB1, SUCLG1, SUMO1, SUPT4H1,
TAF10, TALDO1, TAX1BP3, TBPL1, TCEAL4, TCEAL9, THOC7, TIMM8B, TM9SF2, TM9SF3, TMA7, TMEM126B, TMEM59, TMSB10, TMSB15A, TOR1B, TRIB1, TRIP12, TSC22D1, TSG101, TSNAX, TSPAN3, TTC1, TTC19, TUBA1A,
TUBA1C, TUBB2B, TUBB6, TWIST1, TXN, TXNL1, UBA52, UBE2A, UBE4A, UCHL1, UGP2, UQCR11, UQCRQ, UROD, USP11, VAMP3, VAMP7, VAPA, VBP1, VRK1, WDR26, YME1L1, YPEL5, YWHAQ, YWHAZ

Down-regulated or lower (300):
HMMR, BUB1B, H4C3, CCT5, TUBB4B, IARS1, COX8A, ACTG1, TMX2, ADRM1, SLC20A1, SLBP, PCBP1, GOLM1, RNPS1, MKI67, MLF2, KDM1A, HNRNPAB, SNRPB, CRLF1, UQCRC1, IDI1, CTPS1, MAZ,
CAV1, PEDS1-UBE2V1, GLO1, NCKAP1, CYC1, FLNA, ZYX, SPAG5, PPIB, BAG6, HNRNPA2B1, EIF3B, TUBB3, RPL13, MTCH2, CCNB1, PPP1R14B, RPS13, NIF3L1, SH3GL1, NDEL1, TIMM13, COX6B1, UBE2C, NME2,
PTTG1IP, ATF4, HSP90AB1, CCT8, TTLL12, TOMM40, MACROH2A2, ERP29, SEC61B, ATP5F1C, RCC1, UFC1, DDX21, ATP2A2, FSCN1, PKD1P1, CCT4, SRM, HYOU1, RNF138, NUDT15, SF3B4, SCD, PRPF19, STIP1,
LARP1, ASPM, SERPINE2, DHCR24, ANP32B, CERS2, RPL41, ARID1A, DNAJB1, FASN, ACTB, HSPA5, NOP10, SNRPD2, RPL34, SH3BGRL3, CBS, MCM6, TMEM109, PRR11, CENPE, SLC25A3, OAZ1, GMNN, PRC1,
PFN1, BANF1, TIMP1, EIF3L, DNAJA1, POLR3K, MRPL15, RBM14, S100A11, DDX39A, RPF1, NPIPA1, GINS1, GNB1, RPL36, MGST3, PSMA1, CDKN3, KIF23, SARS1, H2AX, PTGES3, AHSA1, PES1, AP2M1,
RPS23, HSPA8, SRSF4, SH2B3, BTBD1, PRKCSH, NDUFB4, GNL3, AARS1, HNRNPM, YARS1, RPL17, GNAS, FAM168B, ENTREP3, RPL12, SMAGP, DYNLT1, HK1, CCDC86, MKKS, PKM, HIRA, NCAPD2, PTMA,
SRSF2, VDAC2, RPL10A, EIF2S2, PARP2, SERBP1, MRPS18B, CAD, TRIM28, MEST, CARM1, KPNA2, CENPA, CDCA3, CD320, BOP1, CDC20, EIF4A1, HSPE1, CDCA4, H3-3A, PFN2, ARHGAP17, CSRP1, UCK2,
PABPC4, MAN2A1, DDB1, TXNDC5, PRDX4, PSMD3, FNBP1, LSM2, HEATR1, EIF4EBP1, RPL23A, PCDHGA1, KIF20A, DDX39B, MIF, ILF2, DBN1, SQLE, PCDH7, DNMT1, PIMREG, MRPL3, SGK1, HNRNPR, SNRPF,
PPRC1, ESYT1, TIMM10, HRAS, UBA1, PCDHGC3, TAGLN, MT2A, KIF14, MYC, APEX1, HINT1, JTB, PKP1, PTBP1, ARF1, CKAP5, PLK1, MRPL49, PLVAP, PTPRK, LOC399491, NPTN, SRP9, DHX15,
H1-10, ADAR, TPX2, HGS, RPS15A, KHSRP, RAD23A, SLC7A5, IGFBP2, PDCD6IP, LMNB1, MCM7, YWHAE, SNRPA, DNAAF5, DDX17, HDGF, CCT3, HSPD1, NUP62, TRIM44, LPCAT1, RBMX, TUBB, CD99,
TPM4, NDFIP1, FAM171A1, LDHA, BASP1, P4HB, EIF3C, FNBP4, CARHSP1, CS, APIP, BCAP31, RPS16, SMARCB1, SRSF6, NME4, TBCB, CCNG1, RBM42, RPL30, GDI1, AURKA, MRPL17, MMADHC, CFL1,
LSM7, PHB2, DAPK1, RHBDL2, DLGAP5, UBE2S, HSPA1A, PUF60, SRSF3, MSMO1, HSPA1B, TAF6, IER2, PPIA, RPL3, PDIA3, HSP90AA1, PSMC6, GTF3A, TMEM97, DLX2, NAE1, TENT4A, RUBCNL, FDFT1
